Gene list: SF1
Organism: Homo sapiens
Source: Harmonizome dataset CM4AI KOLF21J CRISPRi Gene Perturbation Atlas
Set type: gene perturbation
Association: gene-gene perturbation associations by differential expression of gene A following perturbation of gene B
Measurement: gene expression by RNA-seq
splicing factor 1. This gene encodes a nuclear pre-mRNA splicing factor. The encoded protein specifically recognizes the intron branch point sequence and is required for the early stages of spliceosome assembly. Alternate splicing results in multiple transcript variants. [provided by RefSeq, May 2010] (NCBI Entrez Gene Database, 7536)

Increased expression (224):
KISS1, RTP1, C3orf80, PNOC, ODF1, HCST, BIRC3, ADGRF5, SDR16C5, SPINK9, TEKT3, SULT1A4, RNF113B, BATF, ST8SIA4, KCNK7, TCEA3, ANKRD2, SMPD1, NTRK1, LOC114841035, RASGRF1, NTRK2, C8orf48, PAX3,
CLEC19A, HORMAD1, GJA5, PRSS41, TMEM212, OR2B6, PLIN4, IL22RA1, HTR6, RSPO1, TCP11, NWD2, NWD1, PITX2, SCIN, TPH1, TMEM184A, TMEM52B, IRX1, MUC5B, ETV2, PECAM1, LYZL6, TRIM77, SLC9C2,
MTA1, MAGED4, BFSP2, HMX1, ICAM5, EPCIP, YAP1, OPRM1, CLDN16, MYH8, ADGRG7, HTRA4, PLCZ1, TMPRSS7, TRIM31, CES4A, H2BC1, ANKRD42-DT, C1orf232, H4C14, IHO1, H2AC1, DIPK1C, TAFA3, CCDC9B,
H3-5, TMEM40, SRPK3, ZIK1, OR2L2, SLAMF1, GDF10, HAPLN2, SIM2, RHOXF2, RLBP1, LOC390937, TIMM21, CCR3, XKR3, IMPG1, WDR93, BEST3, COX8C, FRK, SAA4, C7orf57, S100G, SLC22A14, ADGRA1,
LRRC32, SLC31A2, TBX1, DES, NPFFR1, FCN1, SLCO2B1, ITGB3, AGR3, TG, B4GALNT1, RHBDD3, FZD1, PRRX1, TECRL, SLC36A3, TEKT1, LCT, C18orf63, ADORA3, GOLGA6C, HMGCS2, KCNK9, SLC52A1, NIPAL4,
A3GALT2, SLC6A13, LRCOL1, AFAP1L1, FAM209A, PCDHGB5, APOH, NUTM2D, ADGRD1, POU3F2, GOLGA8N, FNDC9, RHAG, LAMP3, NAT16, CFP, CETP, TICAM1, CFB, TGM4, PF4V1, SERPINC1, AOC1, ASCL3, KCNJ10,
NPAS4, MMP3, CSF1R, DDX4, MYADML2, NMBR, FUT3, SLA, MAGEA9B, POU4F1, PLA2G5, CNR2, GH2, FAM151A, WWOX, KCNJ15, NADK, XYLT2, CTDSPL, ZBBX, LCP2, NCOA6, OTUD3, FER1L5, PIGF,
ZNF528, NUP153, CMPK1, HLTF, WDR54, BKGD, DNASE1, MAGIX, PDF, SPATA9, CXCR6, ABCC3, LYNX1, GABPB2, OXLD1, SLC7A1, HPS4, NCBP1, TMEM167B, TAF2, NUCB1, SLC28A3, GIN1, LONP2, SFXN4,
ZNF17, PDZD9, CFAP126, ZNF429, DNAL4, IFIT3, DNAJC11, ZNF611, MALSU1, GABRQ, EMD, DECR1, RCAN1, ZNHIT6, MT1G, RGS12, CDK9, FASTKD4, IRS1, LSR, BAHD1, PBX2, NAA80, FERMT2

Decreased expression (113):
MOGAT3, FOXP2, TSLIG3C, GRM2, MFAP5, DNAJC28, ZMYND12, KPNA7, COL8A1, TIGIT, TRIL, RWDD1, FAM53A, SP100, GUCY2D, WAS, GALNT9, HNRNPUL1, PRDM1, TMC2, DENND6A, TRPC5OS, HBZ, PTGER2, AKR1C2,
NXPH4, DENND1C, DUSP9, DUSP8, ADGRG3, DNAI7, RTL4, LOC124903233, NOTCH1, C11orf42, LHPP, LECT2, TRPA1, PCDHGA4, KLRK1, UGT8, NDNF, KCNG2, STAR, PCDHB13, EIF4A2, NBPF8, TEX14, CFAP43, RELN,
JAKMIP3, RECK, MORF4L2, BCCIP, RASEF, FREM2, ATF5, H3C7, COPS7A, SP140L, TEAD2, OMA1, KDM2A, SAAL1, ZNF232, EPSTI1, TUBE1, SH3GL3, PDP1, GRK3, IPO8, SOX5, CEP44, F10, DEF6,
CENPF, KCNMB3, OLFML3, SCCPDH, SLC6A11, INVS, SF1, CASR, TRPC6, PHB2, COPS3, KRAS, ZNF718, TMBIM1, TCF7L2, CLYBL, ZNF518B, GLRX5, USP3, HNRNPD, NEXN, NFRKB, PLAAT5, CREB3L4, DNAAF9,
EVC, PLCXD1, CEP192, DPH3, PTAFR, MSANTD3, ZNF496, NCAPG, NT5C2, TIA1, PACS2, L3MBTL3, LAD1
